MYO1B
Homo sapiens, CM4AI KOLF21J CRISPRi Gene Perturbation Atlas, Harmonizome

Up-regulated genes (244):
ABCC3, ABHD12B, ACTR3C, ADAM7, ADAMTS13, ADAMTS20, ADGRE3, ADRA1B, AGR2, AKAP3, AKR1C2, ALAS2, ALDH16A1, AMER3, ANAPC13, ARHGEF5, ASAH2, ASCL3, ATP23, B3GNT8, BIN2, BOLA2, BPIFC, BRWD1, BTBD19,
BTK, C11orf96, C12orf71, C1QTNF6, C3orf85, C8G, CARD18, CARD9, CBLN3, CCDC160, CCDC28A, CCDC38, CCDC87, CCDC92, CCL17, CCR6, CD28, CD74, CD80, CDC40, CDC45, CDH17, CELA3B, CFHR3, CFP,
CHD4, CHRM1, CLCA2, COL21A1, CPHXL2, CYP27B1, DLL4, DLX5, DMRTB1, ECM2, ELSPBP1, EPB42, EPS15, ERP27, ESPN, EXOC1L, F2, FAH, FAR2, FBRSL1, FCGR2A, FGF6, FGFBP1, FGFBP2, FILIP1,
FITM1, FKBP1C, FMO2, FOXC1, FOXC2, FOXF2, FSTL4, GABRA6, GAD2, GCOM1, GGA1, GIMAP5, GNG13, GP2, GPR150, GSTM5, GTF2I, H1-6, H3C15, HEATR9, HGF, HHIPL2, HLF, HMGCLL1, HRH1,
ICAM2, IDI1, IFIT2, IL2RG, IL31RA, JADE1, KCNC2, KCNJ9, KCNK9, KHDC4, KIF12, KLLN, KREMEN1, LAMP3, LCNL1, LGALS12, LMO3, LOC107986768, LORICRIN, LRRC15, LRRC23, LRRC51, LRTM2, MAGEA3, MAGEE1,
MAP1LC3C, MARVELD2, MED27, MIP, MITF, MMP10, MS4A13, MSLN, MUC13, MUC5B, MYH3, NANOS3, NCMAP, NHERF4, NOL3, NOTCH2NLB, NOX3, NPAP1, OCM2, OLIG2, OOSP1, OR10A4, OR1R1, OR2AJ1, OR9H1,
OTOP2, OTP, PABPC1L2A, PAX3, PBLD, PCDHB3, PIP4P1, PLEKHA3, PNLIPRP1, POU4F1, PRICKLE4, PTGER1, PTK6, PTTG1, PYM1, QRFP, R3HDML, RASSF10, RBL1, RBM20, REELD1, RHEX, RHOB, RIMBP2, RMI2,
RNF222, RTL8C, S100Z, SAGE1, SAMD15, SELPLG, SEMA3F, SEPTIN12, SERPINB4, SERPINB8, SFTPB, SH2D6, SHE, SIRT1, SLAMF1, SLC12A3, SLC22A31, SLC32A1, SLC35G2, SLC67A1, SLC6A18, SLC6A7, SLC9C2, SLFN14, SLITRK2,
SMIM38, SMPX, SOX30, SPDYE9, SSC4D, STC2, SUCLA2, TAS2R10, TAT, TBC1D3I, TEX48, THRSP, TIGD6, TM4SF20, TMEM169, TMEM31, TMPPE, TOX, TP63, TRERF1, TRPV5, TSKS, TSPAN32, UBA6, UCN,
UCP3, VAV3, VCX3A, WFDC6, WNT11, WNT9B, XCL2, XIAP, ZBTB16, ZBTB2, ZBTB25, ZC3H11D, ZEB2, ZIC4, ZNF354A, ZNF438, ZNF705D, ZPLD1, ZSWIM8
